Organism: Homo sapiens
Source: Enrichr library LINCS L1000 Chem Pert
Set type: genes differentially expressed after treatment with a drug or compound
Resource: https://clue.io/

Up-regulated or higher (47):
- IFI6 (interferon alpha inducible protein 6)
- CLCA1 (chloride channel accessory 1)
- CEMIP2 (cell migration inducing hyaluronidase 2)
- BANK1 (B cell scaffold protein with ankyrin repeats 1)
- SAT1 (spermidine/spermine N1-acetyltransferase 1)
- TXNRD1 (thioredoxin reductase 1)
- NADK (NAD kinase)
- CYP1B1 (cytochrome P450 family 1 subfamily B member 1)
- CD24 (CD24 molecule)
- BTG1 (BTG anti-proliferation factor 1)
- ACACB (acetyl-CoA carboxylase beta)
- OAT (ornithine aminotransferase)
- AGR2 (anterior gradient 2, protein disulphide isomerase family member)
- MET (MET proto-oncogene, receptor tyrosine kinase)
- HSPA1A (heat shock protein family A (Hsp70) member 1A)
- CDKN1A (cyclin dependent kinase inhibitor 1A)
- TGM4 (transglutaminase 4)
- H1-2 (H1.2 linker histone, cluster member)
- MIR22HG (MIR22 host gene)
- VNN1 (vanin 1)
- CCDC92 (coiled-coil domain containing 92)
- RPS4Y1 (ribosomal protein S4 Y-linked 1)
- MARCKSL1 (MARCKS like 1)
- SQSTM1 (sequestosome 1)
- PLPP3 (phospholipid phosphatase 3)
- TSPAN13 (tetraspanin 13)
- VIM (vimentin)
- DNAJB2 (DnaJ heat shock protein family (Hsp40) member B2)
- SULT1A1 (sulfotransferase family 1A member 1)
- FABP4 (fatty acid binding protein 4)
- CCNG2 (cyclin G2)
- TUBA1A (tubulin alpha 1a)
- BASP1 (brain abundant membrane attached signal protein 1)
- TSPAN3 (tetraspanin 3)
- GNAS (GNAS complex locus)
- MLF1 (myeloid leukemia factor 1)
- CIRBP (cold inducible RNA binding protein)
- VAT1 (vesicle amine transport 1)
- WDTC1 (WD and tetratricopeptide repeats 1)
- MMP10 (matrix metallopeptidase 10)
- TAF10 (TATA-box binding protein associated factor 10)
- NBPF10 (NBPF member 10)
- RETREG1 (reticulophagy regulator 1)
- AURKAIP1 (aurora kinase A interacting protein 1)
- SCAND1 (SCAN domain containing 1)
- MMP12 (matrix metallopeptidase 12)
- LGMN (legumain)

Down-regulated or lower (41):
- AREG (amphiregulin)
- ASNS (asparagine synthetase (glutamine-hydrolyzing))
- BPHL (biphenyl hydrolase like)
- C3 (complement C3)
- C7 (complement C7)
- CAP2 (cyclase associated actin cytoskeleton regulatory protein 2)
- CCND2 (cyclin D2)
- CFB (complement factor B)
- CHL1 (cell adhesion molecule L1 like)
- COL6A1 (collagen type VI alpha 1 chain)
- DPT (dermatopontin)
- EMP1 (epithelial membrane protein 1)
- ESR1 (estrogen receptor 1)
- FABP5 (fatty acid binding protein 5)
- GATM (glycine amidinotransferase)
- GZMB (granzyme B)
- HS3ST1 (heparan sulfate-glucosamine 3-sulfotransferase 1)
- IGFBP5 (insulin like growth factor binding protein 5)
- IGHM (immunoglobulin heavy constant mu)
- JADE2 (jade family PHD finger 2)
- MAPK13 (mitogen-activated protein kinase 13)
- MYC (MYC proto-oncogene, bHLH transcription factor)
- MYO5C (myosin VC)
- NR2F2 (nuclear receptor subfamily 2 group F member 2)
- OLFML3 (olfactomedin like 3)
- PCLAF (PCNA clamp associated factor)
- PHLDA1 (pleckstrin homology like domain family A member 1)
- PITX1 (paired like homeodomain 1)
- PXMP2 (peroxisomal membrane protein 2)
- PYCR1 (pyrroline-5-carboxylate reductase 1)
- RGS1 (regulator of G protein signaling 1)
- SCGB1D2 (secretoglobin family 1D member 2)
- SLC27A2 (solute carrier family 27 member 2)
- SLC35F2 (solute carrier family 35 member F2)
- SLC7A5 (solute carrier family 7 member 5)
- SPINK1 (serine peptidase inhibitor Kazal type 1)
- SPRR3 (small proline rich protein 3)
- SPRY2 (sprouty RTK signaling antagonist 2)
- STEAP1 (STEAP family member 1)
- TGFBR3 (transforming growth factor beta receptor 3)
- XIST (X inactive specific transcript)

Gene list: LJP008 HT29 24H-(+)-JQ1-0.12
